Organism: Homo sapiens
Source: Harmonizome dataset Carcinogenome Chemical Perturbation Carcinogenicity Signatures
Set type: small molecule perturbation
Association: gene-small molecule perturbation associations by differential expression of gene following small molecule perturbation
Measurement: gene expression by L1000 assay

Increased expression (754):
ST3GAL5, AGR2, ADO, COL11A1, WIF1, COMP, PTGS2, MAPKAPK5, ZNF197, NME5, APPL1, MCM9, PPP1R3D, TAF5L, THAP10, RLN2, PCTP, DDX42, UBE2W, CCND1, ZNF267, CELF2, EIF1AY, RLN1, NRBF2,
KIF3A, C5, PAGE4, SDHAF3, PLAAT1, AGL, OLFML2B, RFPL2, CEP15, MYOM2, RNF13, H2AJ, NAP1L2, PRSS23, MAPK10, ELOC, OPRK1, ACAA1, ACTN2, MAD2L1, MEF2C, PYROXD1, CAPN6, SMIM41, PARM1,
TAF11, TCEAL1, RFPL3, GUCY1B1, RIPPLY2-CYB5R4, NAP1L3, ZFAND1, KLHL2, GPR19, DPT, GPN3, ITGAX, FUBP3, KRT38, PLPPR1, CTNNA2, TXNDC9, ZNF280B, LDHC, USP9Y, PDGFRL, VEGFD, IFNG, ENTREP1, GTPBP8,
ANKRD49, BCAS1, SLC24A3, MAGEA8, ZNF518A, PLSCR1, HBA1, CFAP69, DGKI, MFF, PKDREJ, RECQL, PLGRKT, TSPYL5, ACADSB, GNG10, TNNC2, MAP9, KLK2, CYP27A1, ZNF443, GPR183, OBP2B, PAK1IP1, TMEM101,
TBPL1, GPATCH8, NT5C2, LRRC49, ZNF562, PSMA2, TBK1, GABRG2, DDX43, MLF1, ZCCHC10, CCT6B, SLITRK2, SYK, TPSAB1, IKZF2, QTRT2, TIGAR, MRPL19, ZC2HC1A, DYRK2, TIMM8A, IFIT1, TSTD2, TPO,
MXRA5, CPA4, PMFBP1, SLC4A1AP, DEPTOR, KCNAB1, LYRM2, YEATS4, GHR, HABP4, BLTP3B, SPATA2, HBB, OLFM4, KDM5D, C1QTNF3, IRS1, TG, STK38L, CUTC, UFL1, ATP6V0A2, CDH10, PEX7, FGR,
GRIA3, ATP1A2, ENOPH1, TSHR, HAT1, MAN2B2, COMMD8, COL14A1, CHCHD7, CCL16, ZNF350, AGTPBP1, IFNB1, PCDHGA8, TVP23B, TNFAIP6, NSUN3, ZNF365, SGMS1, SLC30A9, ZNF134, CNKSR3, TMEM100, SSPN, SNAP91,
PKIG, NCAN, TESK2, ASPN, CRYZ, WNT2, LILRB4, IMPACT, SAXO6, ADGRL3, CCDC28A, RALA, OPCML, CYP3A4, SLC6A1, CCDC91, LSM5, TRAPPC13, RAD51AP1, MTM1, NANOS3, MS4A5, SMAD7, NFKBIE, LIPT1,
RNF41, SPAM1, LYRM1, ZCCHC2, ITGB1BP2, LEMD3, CAMK1G, PRPF18, UBA3, CCDC15, FXYD7, DDX3Y, IFT57, CUX2, RYR3, TMEM254, TYW2, CCR1, KIN, TM6SF1, PEX2, RANBP17, HIGD1B, NUDT11, AP3M2,
FSCN3, KCNMB4, ADAT1, DECR1, LIN7B, YPEL1, CCL3L3, RGSL1, ZNF669, ZNF260, TASP1, IMPA1, OGN, UGT2B10, ITGAM, MB, SUMO1, PID1, FBXO3, PARP11, HLF, POLE3, SLC31A1, DSCC1, MYO1F,
WDR11, DOP1B, SH3GL3, SYCP1, GLI2, ZFY, SLC5A7, CA3, FMOD, ZNF667, TAAR2, ABI3BP, FAM117A, PTGER4, CSRNP2, CSGALNACT2, KATNA1, ZNF606, CACNG1, TRAPPC11, PTPRD, DHRS7B, KANSL2, UBE2D1, FERRY3,
UPK1A, DNAJB14, ARMCX2, CD302, GUCY1A2, PLA2G7, EMC2, MYF6, DYRK4, CD1B, CHMP5, PDE9A, LONRF3, TFDP2, CKM, TTC33, FAM124B, PILRA, CST4, UBL5, AIRIM, CBLL1, GABRA1, GGH, ZFYVE16,
TBL1Y, ZNF32, XIAP, ANAPC10, DTX4, KRT19, PCMT1, SLC4A8, DDX60, PSMA4, PKIA, NDUFA5, HHEX, CRBN, DUS4L, ZNF223, SLC35A1, ANKRD46, MEPE, UNC13A, ZNF26, ZNF124, GOLGA6B, CETN2, CYP20A1,
GRM6, AOC2, CNPY3-GNMT, UTY, GET1, SMNDC1, GSTM5, TNNT3, RNF139, NIPSNAP3B, BHLHE41, ASTN1, HLA-DMA, ZPBP, BET1, NR3C2, SESN1, BCL2L14, MAGEL2, CNKSR2, ATP2C1, MMP23B, ZNF211, MRPL48, BCCIP,
NMBR, CRNKL1, STYK1, TMBIM4, TZMP1, TGFB3, RRH, SNX4, OR7A17, LEFTY1, GNA15, PRKACG, ADAMTSL4, OLIG2, SYN3, BBS9, CD101, LIFR, GRK3, DGKG, MYOZ1, ODAD2, KERA, LAMTOR3, NLGN4Y,
NCK1, CERK, MYL1, DGKB, TEX2, IL21, COL5A2, PEX11A, RGCC, TENM1, ZNF226, CMAS, SLCO1B3, TBC1D31, LECT2, ZNF143, MYH2, EPHA4, CCDC88C, CCL18, LMO4, ETNK1, PTGIR, PDE6B, CTLA4,
COL8A2, RIT2, CA14, MED21, IGFBP3, KIT, SMPX, RBMY1J, MYH7B, SLC9A2, NELL1, GNG7, NHLH1, RBM47, RNF7, TMEM50A, GCA, CHRDL1, DCAF13, PPP1R9A, KCNJ16, CHIT1, POLI, CTAGE1, SLC25A16,
COIL, SMC5, PARP8, MAGEH1, ZSCAN16, VASH2, PTN, CDC50A, SCD5, SOX2, TAS2R4, NRIP3, BMPR1A, NKAPD1, EFR3A, PLN, OR5I1, EIF4E2, NEB, SPA17, SLC38A6, ATP6V1G2, YIPF4, ZBTB39, SH3BGRL,
NTAQ1, KLHL29, ZNF813, CD300C, LGMN, SCN1A, AXIN1, ISOC1, SYNPO2, SSBP2, PROX1, CACNB4, ATXN1, NFATC3, HBEGF, USP2, ZNF136, RPL39L, VCPKMT, L2HGDH, CHRNA1, PROS1, CYRIB, HPGDS, ANOS1,
OR52A1, DUOX1, FLCN, FIS1, ENPP4, ADCYAP1R1, POLR2K, CLDN8, UST, LMCD1, KRABD4, ANGEL2, KANSL1, MYL2, STAU2, CCL23, ZNF322, ARID4B, DMAC2L, SLC6A5, PER2, ENTPD1, CLN8, RAB4A, ZNF222,
COL15A1, ZNF589, PI15, APOE, TRPM8, INTS12, LYZL6, CSPG5, NXPE3, SERPINF1, ADAM9, CSRP3, SLITRK3, CAPRIN2, IFNA6, CYP3A43, LYRM9, CNNM4, UBXN2B, SETMAR, C2CD5, PTBP2, CITED1, BRIX1, RBPJL,
EGFL6, BRS3, CILK1, TLR1, CTSO, PAX8, SLC24A4, TRIM45, TRMT61B, ZFP37, TEC, RYR2, MX1, MPC2, CCDC7, GAS7, SLC35B1, CETN1, ZNF639, SDHD, ADAMTS6, PPP2R3C, SYCP2, SLN, TOPBP1,
VGLL4, YTHDF3, LTK, HOXA10, SMCP, DPM1, APOLD1, CST8, MARCHF1, EFS, ELF2, GCLC, PTAFR, CYP24A1, HTR6, CROT, ADGRF1, ENTPD3, SLC30A1, CENPU, MYH8, HUNK, CILP, SLC30A3, MYBPC1,
E2F2, ARHGAP26, FAM8A1, ANKRD7, CCL4, H2AB2, HTR1E, ATP1B2, SYNGR3, COPS4, CAMK2A, IFT81, FIG4, CRYM, ZNF573, AZIN1, AKAP3, SOBP, CHST10, KCNJ10, CYP2C9, NUP42, ZSCAN18, GSTT1, DBF4,
ZNF586, SHCBP1L, FAM184A, TDRD12, IFIT5, TMED7, MORC3, RAB11FIP2, ADH5, STARD8, HPRT1, LGSN, ZNF510, EFR3B, PRKCQ, ADAM30, PLXDC2, TCN2, ADAM8, RPS6KC1, IGSF6, GLUL, GRM5, EPPIN, RNF170,
MN1, FAM174B, ZBTB43, STAT5B, ARL4A, RCBTB2, SORCS3, LILRA6, COG5, CHST12, CD2, ZSCAN5A, AQP8, ZFR2, KCNJ14, GPN1, NUCB2, MCMBP, TMEM39A, HDAC2, CCDC47, MMP7, IFNA16, LOC102723713, MED23,
GALNT3, NKX2-1, ZNF184, DAPP1, PCDH17, ZBTB18, EYA2, HOPX, NUDT19, CREB5, FBXL4, MS4A2, ISCA1, CEACAM6, GNE, SPIB, TMEM268, ZIC4, SPAG16, GMEB1, FAM169A, SIDT1, TRMT11, NOD2, CCDC30,
IL6, DCK, MMP27, ADGRL2, MPPED2, TTC12, SLC25A14, CDC73, SULF1, LUM, KLHL41, NKRF, TAS2R8, KCNJ8, LYPLA1, GOLT1B, EMC10, CYP2J2, CDO1, SFTPB, SLC16A6, RSPH6A, DTL, PLPP1, GOLGA8N,
OPN1MW3, ZNF180, RMC1, GSTCD, TMEM38B, DPY19L1, CHRM4, PGK2, STEAP1, GPR65, ATRNL1, METTL2A, CA4, CDK20, AQP9, ZNF394, FBXL5, ADCY10, SLC25A32, RIOK2, CNN1, TEX14, POLR3F, CYP4B1, CAB39L,
NPIPB6, PENK, TGOLN2, TMPRSS5, IFNA10, GTF2B, NLGN1, CMKLR1, THEMIS2, EP300, GPER1, SERPINA4, PAX1, CASQ2, DDX4, NAMPT, CSAD, ZMAT4, IL12RB2, GAPDHS, CASQ1, PAQR3, FUT4, UVRAG, SLC26A4,
GRIN2B, OR7A5, ENOSF1, NLGN3

Decreased expression (368):
HSPA8, AKT1, ABCF3, DDIT4, PLOD3, MT2A, PUF60, OXA1L, PSMD2, PFN1, GFUS, TUBA4A, FABP5, KRT14, MVP, CCT5, CSK, ETFB, MRPS2, MSN, CHIC2, TKT, AKR7A2, UBA1, PLK1,
STUB1, DNAJA3, RPS6KA1, LOC112694756, HSPB1, HSPD1, ANXA2, ARFIP2, MRPL12, MGAT4B, SEC61A1, EIF3CL, MRPS16, HSD17B10, PLCB3, ADGRE5, AKR7A3, TUFM, ECH1, NUDC, NAP1L4, KIF2C, POLR2I, CLTB, CDC25B,
NFKBIA, PNKP, KDM5C, MTA1, PRMT5, RCC1L, CARMIL1, VAT1, LDLRAP1, RBM42, ILK, TWF2, CEP170B, SLC7A5, NR2F6, CDCA4, RANGAP1, SORBS3, UQCR10, CDK16, SMARCB1, NPLOC4, AMDHD2, USF2, PSMD8,
MICALL1, TSR3, SHC1, SRMS, FPGS, UFM1, TNIP1, ACTN4, LDHA, BCKDK, ENO1, CDC42BPB, NISCH, TLCD3A, POLR2E, AHSA1, GPS1, ZRSR2, ATP5F1B, EXOSC4, CCT7, BSG, BCKDHA, SH3GL1, LASP1,
TRIM28, ARAF, RPL18A, TRAPPC3, RPL8, AP2S1, MLST8, NPDC1, ANO10, STXBP2, EIF4EBP1, MAPK3, PES1, MAGI1, PPP4C, FXYD5, SMC1A, NIPSNAP1, HGS, CS, FDXR, PAFAH1B3, CLUH, PTBP1, DDB2,
RIC8A, UBE2M, DYNLT3, GRINA, IFITM3, COX8A, MYBBP1A, TTLL12, ARMC6, PGAM4, RNF187, RFXANK, CDPF1, DYNC1H1, CLK3, IFRD2, HSP90AB1, DUS1L, TGFBR2, GPAA1, UQCRFS1, UBC, UQCRC1, MEN1, DVL1,
NDUFS2, PACS2, RPS6KB2, STIP1, PTDSS2, RHOT2, PAGR1, LRRC42, NONO, EIF4H, MAP4K4, ZNF282, ATP6V0B, ATP13A1, TOMM40, EIF2S3, ATP13A2, CD320, THAP11, HRAS, CAPNS1, VEGFB, PLEKHM2, TFDP1, PSMB1,
INF2, GNB1, RALB, PSMC3, MRPS18B, SMARCD2, SZRD1, POTEF, CALR, COQ9, COL17A1, AURKB, IKBKG, PGAP6, USP9X, CPTP, CDK4, SNX17, CDK11A, HIRIP3, IMP4, APEX2, CAPN15, ARHGEF5, SLC25A6,
TMEM214, NOL9, ATP5PD, CDR2L, ZNF428, COG4, TUBG1, UBE3C, NDUFS8, GNAI2, GIPC1, HADHA, ATP6V0C, BAD, VPS4A, ARFRP1, P4HB, CHMP7, WDR18, ALG3, SBNO2, SPAG7, SLC25A3, CENPB, APRT,
RNF220, ALDOC, DGAT1, FAAP100, FGD1, APEH, TAC4, ATP5F1A, NDUFS7, IRAK1, TBC1D4, RNPS1, ACO2, HLA-G, KIF1B, LRP10, DDX54, PPP2R1A, MT1X, LOX, DEF6, ATF5, CDIPT, NAA10, TRPC4AP,
MID1IP1, PNPLA6, SREBF1, PARP1, MZT2B, BLCAP, IL22RA1, HSP90AA1, SFXN3, OAZ1, MPDU1, ACY1, PRB2, AARS1, PRPF8, HMOX2, DEAF1, BCL7C, SDHB, PNPLA2, AHNAK2, POMP, OSBPL10, DBN1, YWHAE,
FASTK, PPP6R1, POM121C, PLD2, PAM16, AP2M1, AUP1, PSMC4, COL4A2, LAGE3, ABHD14A, MGRN1, DPM2, CCT3, HNRNPU, NDUFB11, LARP1, ERP29, CARS2, GADD45GIP1, STX10, WDR82, SLC22A5, SLC6A8, EVL,
DCTD, CRK, SRSF9, SAE1, RBM14-RBM4, ITGA6, FXR2, NFKB1, GNB2, RAB8A, CAPZB, DOK4, RPS9, POLD4, DECR2, ACIN1, MRPS31, PIP4K2B, AGPAT2, TLE5, ATP5F1D, HMCES, CLTC, HOXC6, RBM10,
ENTREP3, FSTL3, RNF126, HECTD3, TBC1D10B, NOC2L, PPT2, MYDGF, TNS2, TMED9, TXNDC5, CBR1, YIF1A, ASF1B, MAP2K2, MSRB1, PITPNB, GPKOW, MALT1, RIN1, MKNK2, RPL11, CYBC1, TSPO, DNPH1,
NECAB3, CIRBP, NSMF, MST1R, NDUFV1, SF3A1, PRKCD, CYB5R3, C1QBP, NT5DC2, TNFRSF12A, ASB13, SCRIB, PPP1R14B, RELA, CD81, ESYT1, PCBP1

Gene list: CRCGN017_MCF10A.WT.HP_24H:O18
dichlorvos 11.26 um perturbation at 24 h in MCF10A.WT.HP (Carcinogenome)
